Gene list: Striatum RNA M38 Module (Plum1) PMID26900923
Species: Mus musculus
Database: Enrichr library HDSigDB Mouse 2021
Study: PMID:26900923
Set type: gene signatures collected for Huntington's disease research
Resource: https://www.hdinhd.org/

Genes (296):
Aagab, Acbd3, Acin1, Afdn, Agfg1, Ahctf1, Als2, Ammecr1l, Ankib1, Ankrd12, Ankrd17, Ap1g1, Ap5m1, Arfgef1, Arid2, Arl5b, Armcx3, Ascc2, Ascc3, Atad2b, Atad3a, Atp11a, Atp6v0a1, Atp7a, Atrip,
Avl9, Bcl2l13, Bdp1, Bend4, Brd3, Camsap2, Casp8ap2, Castor2, Cbll1, Ccar1, Ccdc93, Ccnt1, Cdadc1, Cdk13, Cep120, Chd1, Chd2, Chuk, Ciapin1, Clip1, Cog3, Cramp1, Creb1, Crebbp, Crkl,
Crnkl1, Csnk1a1, Cys1, Ddx46, Dennd5b, Desi2, Dhx29, Diaph1, Dnajc14, Drd3, Dusp5, Dync2i1, Edem3, Elovl6, Entpd7, Ep300, Etv3, Exoc8, Eya3, Fam13c, Fam193a, Fam53c, Fam91a1, Fbxo28, Fbxo3,
Fem1b, Fer, Fgd1, Fgd6, Fn3krp, Foxj3, Fsd1l, G2e3, Gak, Gcc1, Gfpt1, Ggps1, Gigyf2, Gpat4, Gpatch1, Gpbp1l1, Gpr107, Gpr17, Gtf2i, Gtf3c4, Hcfc2, Hcrtr2, Hectd4, Herc4, Hipk3,
Hps5, Ift54, Igdcc3, Ikzf5, Ints10, Ipmk, Jmy, Kansl1, Kat14, Kctd10, Kctd20, Kdm5b, Klhl18, Kpna6, Ksr1, L3mbtl3, Larp1, Lats1, Lims1, Lonrf2, Lpcat1, Lrch3, Lrrc58, Lrrfip1, Lsm12,
Luc7l, Map3k5, Marf1, Mcmbp, Meaf6, Med1, Med13, Mier3, Mir377, Mon2, Msh6, Mtrf1l, N4bp2l2, Naa15, Naa16, Ncbp3, Nek10, Nfya, Nktr, Noc3l, Nol10, Nploc4, Nsd3, Nufip2, Nup205,
Nup50, Nup98, Osbpl11, Osgin2, Pacrgl, Pag1, Pak2, Paqr9, Pask, Paxip1, Pcdh17, Pde7a, Pelp1, Phf2, Phf3, Phf8, Phip, Pik3c2a, Pik3r5, Pnpt1, Poc5, Pom121, Ppig, Ppp1r13l, Ppp4r2,
Ppp6c, Ppp6r3, Prickle2, Prkab2, Prkar2a, Prpf4b, Ptchd4, Ptpn13, Ptpn2, Pum1, Pus7, Pxk, Rab3gap1, Rab3gap2, Raf1, Ranbp6, Rbfox2, Rbl2, Rbm27, Rbm5, Rbsn, Rfx7, Rgs17, Ric1, Rims4,
Rint1, Rnf121, Rnf146, Rnf19a, Rnf20, Rnf24, Rock1, Rpgrip1l, Rps6kb1, Rsbn1, Rsbn1l, Scyl2, Sec23ip, Sec24a, Sec24b, Senp6, Setd1b, Sfpq, Shank2, Slc30a5, Slc38a12, Slc7a1, Smad1, Smc3, Smchd1,
Snap23, Snapc1, Snx27, Socs6, Sos1, Sos2, Spast, Ssh2, St7l, Stat3, Stat6, Stk35, Surf6, Tada2b, Taf2, Tasor2, Tbc1d19, Tent4b, Tent5a, Tex261, Tex50, Tmem67, Tmem74, Tmtc3, Togaram1,
Traf3, Traf6, Trappc11, Trim65, Tsc22d2, Tstd2, Ttc13, Ttc21b, Ttpal, U2surp, Ubap2, Ubap2l, Ube3b, Ubr2, Ubr4, Ubr5, Ubxn4, Ubxn7, Uggt1, Usp37, Usp4, Utp6, Vcpip1, Vezt, Virma,
Vps37a, Wapl, Wdcp, Wdr26, Wdr3, Xpo1, Xylb, Ylpm1, Ythdf2, Yy1, Zbtb41, Zbtb44, Zc3h13, Zcchc2, Zcchc8, Zdbf2, Zdhhc23, Zdhhc5, Zfat, Zfyve16, Zup1
